BRD-K09416995_LOVASTATIN_HA1E_24.0_h_10.0_um
Homo sapiens, Harmonizome dataset LINCS L1000 CMAP Signatures of Differentially Expressed Genes for Small Molecules

Set type: small molecule perturbation
Association: gene-small molecule associations by differential expression of gene following small molecule perturbation
Measurement: gene expression by L1000 assay

Increased expression (99):
1060P11.3, ABCA1, ACVR1, ADIRF, AHNAK2, ALOX5, ANXA4, AQP1, AREG, ARHGEF2, ARL4C, ARMCX1, ASPN, BTBD3, C14orf132, CAMK2N1, CAST, CCNG2, CD36, CD52, CDC25B, CDK14, CDKN1A, CDKN1C, CEBPB,
CES2, CFD, CHAC1, CLC, COL1A2, COL3A1, CPE, CRABP2, CTSK, CYP3A5, CYP4F3, DPP4, ENPEP, EPAS1, EREG, FABP4, FHL1, FOXO4, FXYD6, G0S2, GBA3, GBP2, GDF15, GPR37, GUSB,
HBB, HBP1, HLA-E, HNMT, HOPX, HSD17B11, ITPR3, KLHDC2, LPAR6, MAFB, MEF2C, MMP2, MTSS1, NT5E, OLFML2A, PBX1, PCK2, PLAAT4, PPL, PPP1R16B, PRUNE2, PSD3, RABGAP1L, RGCC, RGS5,
RNASE4, RNF167, S100P, SCGB1D2, SCGB2A2, SDC1, SEL1L3, SERPINB5, SERPINF1, SLC2A10, SLC35E2B, SPRED2, STX1A, TCEA2, TFPI, TNFSF10, TPP1, TRIB2, TRIOBP, TSC22D3, TXNIP, VAT1, VCAN, VEGFA

Decreased expression (107):
- EDN1 (endothelin 1)
- RDH11 (retinol dehydrogenase 11)
- PLAC8 (placenta associated 8)
- CYCS (cytochrome c, somatic)
- TNFAIP3 (TNF alpha induced protein 3)
- MOK (MOK protein kinase)
- NOP16 (NOP16 nucleolar protein)
- UGCG (UDP-glucose ceramide glucosyltransferase)
- PSME3 (proteasome activator subunit 3)
- UCK2 (uridine-cytidine kinase 2)
- NPM1 (nucleophosmin 1)
- DHCR7 (7-dehydrocholesterol reductase)
- TIGAR (TP53 induced glycolysis regulatory phosphatase)
- TPM4 (tropomyosin 4)
- ADAMTS1 (ADAM metallopeptidase with thrombospondin type 1 motif 1)
- IL6ST (interleukin 6 cytokine family signal transducer)
- MSLN (mesothelin)
- G3BP1 (G3BP stress granule assembly factor 1)
- NEDD9 (neural precursor cell expressed, developmentally down-regulated 9)
- CCN1 (cellular communication network factor 1)
- MSMO1 (methylsterol monooxygenase 1)
- ADM (adrenomedullin)
- SLC26A2 (solute carrier family 26 member 2)
- DDX21 (DExD-box helicase 21)
- SERPINE1 (serpin family E member 1)
- CLTB (clathrin light chain B)
- FNDC3B (fibronectin type III domain containing 3B)
- REEP5 (receptor accessory protein 5)
- PTRH2 (peptidyl-tRNA hydrolase 2)
- PGM1 (phosphoglucomutase 1)
- RAD23B (RAD23 nucleotide excision repair protein B)
- OXTR (oxytocin receptor)
- ME2 (malic enzyme 2)
- SYNCRIP (synaptotagmin binding cytoplasmic RNA interacting protein)
- DHRS2 (dehydrogenase/reductase 2)
- ALCAM (activated leukocyte cell adhesion molecule)
- ICAM1 (intercellular adhesion molecule 1)
- GPRC5A (G protein-coupled receptor class C group 5 member A)
- PLK2 (polo like kinase 2)
- GLIPR1 (GLI pathogenesis related 1)
- EFEMP1 (EGF-like fibulin extracellular matrix protein 1)
- NT5DC2 (5'-nucleotidase domain containing 2)
- IGFBP3 (insulin like growth factor binding protein 3)
- DLC1 (DLC1 Rho GTPase activating protein)
- UBE2E1 (ubiquitin conjugating enzyme E2 E1)
- DKK1 (dickkopf Wnt signaling pathway inhibitor 1)
- MAP2K3 (mitogen-activated protein kinase kinase 3)
- LRRC59 (leucine rich repeat containing 59)
- FTSJ1 (FtsJ RNA 2'-O-methyltransferase 1)
- SINHCAF (SIN3-HDAC complex associated factor)
- F3 (coagulation factor III, tissue factor)
- GALNT2 (polypeptide N-acetylgalactosaminyltransferase 2)
- MYC (MYC proto-oncogene, bHLH transcription factor)
- CTPS1 (CTP synthase 1)
- PDXK (pyridoxal kinase)
- SIK1 (salt inducible kinase 1)
- CYB5A (cytochrome b5 type A)
- GATA3 (GATA binding protein 3)
- ODC1 (ornithine decarboxylase 1)
- BAZ1A (bromodomain adjacent to zinc finger domain 1A)
- CCND1 (cyclin D1)
- ABCE1 (ATP binding cassette subfamily E member 1)
- PRSS23 (serine protease 23)
- GADD45B (growth arrest and DNA damage inducible beta)
- CFLAR (CASP8 and FADD like apoptosis regulator)
- LMCD1 (LIM and cysteine rich domains 1)
- EGF (epidermal growth factor)
- RCAN1 (regulator of calcineurin 1)
- TPM1 (tropomyosin 1)
- HMGCS1 (3-hydroxy-3-methylglutaryl-CoA synthase 1)
- HOXC6 (homeobox C6)
- SPTSSA (serine palmitoyltransferase small subunit A)
- DAAM1 (dishevelled associated activator of morphogenesis 1)
- SLC5A6 (solute carrier family 5 member 6)
- CDC123 (cell division cycle 123)
- NFKBIA (NFKB inhibitor alpha)
- ATP6V0E1 (ATPase H+ transporting V0 subunit e1)
- PFKP (phosphofructokinase, platelet)
- NME1 (NME/NM23 nucleoside diphosphate kinase 1)
- MYL9 (myosin light chain 9)
- HACD2 (3-hydroxyacyl-CoA dehydratase 2)
- BNIP3 (BCL2 interacting protein 3)
- MBNL2 (muscleblind like splicing regulator 2)
- HSPA8 (heat shock protein family A (Hsp70) member 8)
- CCL2 (C-C motif chemokine ligand 2)
- QKI (QKI, KH domain containing RNA binding)
- MRPL3 (mitochondrial ribosomal protein L3)
- NEDD4L (NEDD4 like E3 ubiquitin protein ligase)
- WWC1 (WW and C2 domain containing 1)
- SQLE (squalene epoxidase)
- CD47 (CD47 molecule)
- HSPD1 (heat shock protein family D (Hsp60) member 1)
- VCL (vinculin)
- GLS (glutaminase)
- SLC25A4 (solute carrier family 25 member 4)
- PMEPA1 (prostate transmembrane protein, androgen induced 1)
- TFRC (transferrin receptor)
- GRWD1 (glutamate rich WD repeat containing 1)
- NAA15 (N-alpha-acetyltransferase 15, NatA auxiliary subunit)
- RRS1 (regulator of ribosome synthesis 1)
- PLOD2 (procollagen-lysine,2-oxoglutarate 5-dioxygenase 2)
- NAA35 (N-alpha-acetyltransferase 35, NatC auxiliary subunit)
- FKBP11 (FKBP prolyl isomerase 11)
- COX11 (cytochrome c oxidase copper chaperone COX11)
- AK4 (adenylate kinase 4)
- ACTN1 (actinin alpha 1)
- HSPB8 (heat shock protein family B (small) member 8)
